Gene list: AE-13-WW30_0.1uM
Species: Homo sapiens
Database: Harmonizome dataset NIBR DRUG-seq U2OS MoA Box Gene Expression Profiles
Description: Dose=0.1uM, CID 14403147, 5-HT3 Antagonists targeting HTR3A (Novartis, 14403147)
Link: https://pubchem.ncbi.nlm.nih.gov/compound/14403147
Set type: drug perturbation
Association: gene-drug perturbation associations by differential expression of gene following drug perturbation
Measurement: gene expression by RNA-seq

Increased expression (12):
- LSM7 (LSM7 homolog, U6 small nuclear RNA and mRNA degradation associated)
- GSDMD (gasdermin D)
- RPS18 (ribosomal protein S18)
- UBE2C (ubiquitin conjugating enzyme E2 C)
- ANXA2 (annexin A2)
- EIF5AL1 (eukaryotic translation initiation factor 5A like 1)
- MRPL14 (mitochondrial ribosomal protein L14)
- GPS1 (G protein pathway suppressor 1)
- TUBB (tubulin beta class I)
- HSPB1 (heat shock protein family B (small) member 1)
- LOC112694756 (uncharaterized LOC112694756)
- CDC20 (cell division cycle 20)

Decreased expression (11):
PNN, ZSCAN29, RPS20, RPS4X, RPE, COPB1, ANKHD1-EIF4EBP3, EAPP, MCM3, RPS3A, STK36
